CPC017 HEPG2 6H-purmorphamine-10.0
Homo sapiens, Enrichr library LINCS L1000 Chem Pert

Set type: genes differentially expressed after treatment with a drug or compound
Resource: https://clue.io/

Up-regulated or higher (25):
- ADH5 (alcohol dehydrogenase 5 (class III), chi polypeptide)
- AIF1 (allograft inflammatory factor 1)
- ATP4B (ATPase H+/K+ transporting subunit beta)
- ATP8B2 (ATPase phospholipid transporting 8B2)
- CAB39 (calcium binding protein 39)
- CAPRIN1 (cell cycle associated protein 1)
- CD80 (CD80 molecule)
- CDH13 (cadherin 13)
- CPLANE1 (ciliogenesis and planar polarity effector complex subunit 1)
- CUL4A (cullin 4A)
- DLEC1 (DLEC1 cilia and flagella associated protein)
- DR1 (down-regulator of transcription 1)
- FERMT2 (FERM domain containing kindlin 2)
- FMO5 (flavin containing dimethylaniline monoxygenase 5)
- GAR1 (GAR1 ribonucleoprotein)
- GNAS (GNAS complex locus)
- GYG2 (glycogenin 2)
- HEG1 (heart development protein with EGF like domains 1)
- HNF4A (hepatocyte nuclear factor 4 alpha)
- IDE (insulin degrading enzyme)
- KCTD5 (potassium channel tetramerization domain containing 5)
- NOL3 (nucleolar protein 3)
- PTPN21 (protein tyrosine phosphatase non-receptor type 21)
- SOX11 (SRY-box transcription factor 11)
- TNFRSF4 (TNF receptor superfamily member 4)

Down-regulated or lower (56):
AFF1 GJD2 RBKS HTR3A CDC14B DDX47 CD44 GPRASP3 ATP5PO HUNK HRH3 ALMS1 ARHGAP35 USP15 AMIGO2 ASAH1 DCAF6 BATF ASB4 EIF4B HTR2C ENPP1 RBCK1 CTNNA1 MARS1
CDC14A C6orf62 ITGA8 ETS1 CHCHD7 P2RY2 ID4 APOA1 PHKA1 H2AC11 L1CAM IL13RA1 CHRDL1 ACSF2 GNB5 ASMT ITGA2 IDH3A DSG2 AAK1 NR0B2 NR0B1 IL16 FPGS PATJ
ZNF10 DAP DCAF11 P2RY14 IGFBP1 APMAP
